vidarabine-7203
Homo sapiens, Harmonizome dataset CMAP Signatures of Differentially Expressed Genes for Small Molecules

Set type: small molecule perturbation
Association: gene-small molecule associations by differential expression of gene following small molecule perturbation
Measurement: gene expression by microarray

Increased expression (97):
MARK4, NAG18, P2RY1, CHRM3, GNAZ, SCAMP1, JHY, GAMT, EDDM3A, GRM8, ATG16L1, HNMT, C22orf46P, ING1, ASAP3, ENPP4, LAIR1, CSF1R, ANKRD26, MTA1, KLHL22, TBCD, CTIF, SYNJ1, RGS12,
TREX1, LIG4, KDM4B, IFT122, CYP39A1, SLC5A2, CEACAM5, SKIC8, CALD1, HSPA1L, RUNX1, PITPNM1, CDADC1, MMP3, HLA-DMB, SRCAP, STOM, ARHGEF2, LOXL3, ZNF862, SLC34A2, CIZ1, MRAS, DENND1C, NFATC1,
CACNB4, DCTN1, COX6A2, COL4A6, FXYD2, FGFR2, S100A9, LYL1, IL1RAP, NCAPH2, NFKB2, C8A, TSPAN9, RPL7, PRKACG, ORAI2, CDKN2A, CASP5, TSGA10, TMOD1, NT5M, FUT4, DOHH, ADAM20, FCMR,
PPM1F, TMEM120B, MINK1, CDKAL1, STS, HRH2, PAX5, ATG10, HOXB3, IL1B, TAOK3, ACTA1, CHST8, IFI6, MYH2, GSTA3, AZGP1, ICOSLG, SYBU, ABCC3, ART1, CA4

Decreased expression (98):
- GUCY1B2 (guanylate cyclase 1 soluble subunit beta 2 (pseudogene))
- NRSN2 (neurensin 2)
- KIF18A (kinesin family member 18A)
- NUP62CL (nucleoporin 62 C-terminal like)
- CLN6 (CLN6 transmembrane ER protein)
- AXIN1 (axin 1)
- QTRT1 (queuine tRNA-ribosyltransferase catalytic subunit 1)
- SCAMP4 (secretory carrier membrane protein 4)
- SHROOM2 (shroom family member 2)
- SFXN1 (sideroflexin 1)
- LRP3 (LDL receptor related protein 3)
- KLHL12 (kelch like family member 12)
- KLHL21 (kelch like family member 21)
- NEAT1 (nuclear paraspeckle assembly transcript 1)
- ARL15 (ARF like GTPase 15)
- DLGAP5 (DLG associated protein 5)
- ZBTB39 (zinc finger and BTB domain containing 39)
- VASH1 (vasohibin 1)
- STK25 (serine/threonine kinase 25)
- EPB41L5 (erythrocyte membrane protein band 4.1 like 5)
- TMEM132A (transmembrane protein 132A)
- KYAT1 (kynurenine aminotransferase 1)
- FBXO31 (F-box protein 31)
- GLI3 (GLI family zinc finger 3)
- HCFC2 (host cell factor C2)
- TM7SF3 (transmembrane 7 superfamily member 3)
- ZMYM1 (zinc finger MYM-type containing 1)
- TRAF6 (TNF receptor associated factor 6)
- ZNHIT2 (zinc finger HIT-type containing 2)
- SPSB1 (splA/ryanodine receptor domain and SOCS box containing 1)
- SLC35C1 (solute carrier family 35 member C1)
- CNGB3 (cyclic nucleotide gated channel subunit beta 3)
- ARHGAP45 (Rho GTPase activating protein 45)
- SCHIP1 (schwannomin interacting protein 1)
- ACYP2 (acylphosphatase 2)
- RIGI (RNA sensor RIG-I)
- LOC730101 (uncharacterized LOC730101)
- SCMH1 (Scm polycomb group protein homolog 1)
- CDCA8 (cell division cycle associated 8)
- ARID3A (AT-rich interaction domain 3A)
- MYO1E (myosin IE)
- ARHGAP10 (Rho GTPase activating protein 10)
- PSRC1 (proline and serine rich coiled-coil 1)
- PCSK7 (proprotein convertase subtilisin/kexin type 7)
- SKA1 (spindle and kinetochore associated complex subunit 1)
- ZNF580 (zinc finger protein 580)
- H1-3 (H1.3 linker histone, cluster member)
- KIFC1 (kinesin family member C1)
- HIVEP1 (HIVEP zinc finger 1)
- PRKX (protein kinase cAMP-dependent X-linked catalytic subunit)
- KPTN (kaptin, actin binding protein)
- PIGL (phosphatidylinositol glycan anchor biosynthesis class L)
- DNM1 (dynamin 1)
- PRPF38B (pre-mRNA processing factor 38B)
- MFSD11 (major facilitator superfamily domain containing 11)
- KREMEN2 (kringle containing transmembrane protein 2)
- GPRASP1 (G protein-coupled receptor associated sorting protein 1)
- FBXW12 (F-box and WD repeat domain containing 12)
- HIRA (histone cell cycle regulator)
- FBXW7 (F-box and WD repeat domain containing 7)
- VWA1 (von Willebrand factor A domain containing 1)
- PDLIM2 (PDZ and LIM domain 2)
- SIRT6 (sirtuin 6)
- VCPKMT (valosin containing protein lysine methyltransferase)
- HLA-J (major histocompatibility complex, class I, J (pseudogene))
- MAP3K14 (mitogen-activated protein kinase kinase kinase 14)
- NDC80 (NDC80 kinetochore complex component)
- SMA4
- CLUHP3 (CLUH pseudogene 3)
- BPGM (bisphosphoglycerate mutase)
- NECTIN2 (nectin cell adhesion molecule 2)
- KIAA0753 (KIAA0753)
- ZNF468 (zinc finger protein 468)
- WDR4 (WDR4 tRNA N7-guanosine methyltransferase non-catalytic subunit)
- CAMTA2 (calmodulin binding transcription activator 2)
- ZNF492 (zinc finger protein 492)
- NDUFAF7 (NADH:ubiquinone oxidoreductase complex assembly factor 7)
- MMP9 (matrix metallopeptidase 9)
- TAF13 (TATA-box binding protein associated factor 13)
- TGIF2 (TGFB induced factor homeobox 2)
- KIF23 (kinesin family member 23)
- SNAI2 (snail family transcriptional repressor 2)
- H1-0 (H1.0 linker histone)
- DDX43 (DEAD-box helicase 43)
- PHACTR4 (phosphatase and actin regulator 4)
- HAUS6 (HAUS augmin like complex subunit 6)
- MYLIP (myosin regulatory light chain interacting protein)
- ZNF573 (zinc finger protein 573)
- JADE1 (jade family PHD finger 1)
- PTPRU (protein tyrosine phosphatase receptor type U)
- TUBA3D (tubulin alpha 3d)
- ASPSCR1 (ASPSCR1 tether for SLC2A4, UBX domain containing)
- PIN1 (peptidylprolyl cis/trans isomerase, NIMA-interacting 1)
- DENND4A (DENN domain containing 4A)
- FRS2 (fibroblast growth factor receptor substrate 2)
- C1orf159 (chromosome 1 open reading frame 159)
- GNA12 (G protein subunit alpha 12)
- MAPK12 (mitogen-activated protein kinase 12)
